MA-58-RR04_10uM
Homo sapiens, Harmonizome dataset NIBR DRUG-seq U2OS MoA Box Gene Expression Profiles

Dose=10uM, VU-0238429, M5 positive allosteric modulator targeting CHRM5 (Novartis, 42633508)

Link: https://pubchem.ncbi.nlm.nih.gov/compound/42633508
Set type: drug perturbation
Association: gene-drug perturbation associations by differential expression of gene following drug perturbation
Measurement: gene expression by RNA-seq

Increased expression (578):
ATP6V0B, HRNR, TIMP1, PLAUR, RHOC, PSMD2, LINC02762, KISS1, UPP1, CCL3, PRR9, RANGAP1, SPHK1, SDC4, MTCH1, TM4SF1, HMGA1, SQSTM1, PFN1, SSR3, HGS, CDC20, FOXD1, MMP9, TNIP1,
CXCL8, SMAGP, CD59, CCL20, IL24, OCIAD2, TGM2, ESM1, BCL2A1, UBALD2, IRAK1, MAP2K3, FKBP1A, CLIC1, SH3BGRL3, AUP1, ARFGAP1, SCG5, CIB1, IER3, SLC52A2, GSTO1, MT2A, RNASEK, PFDN2,
CTSB, PDLIM4, CD44, CSRP1, CTTN, TMBIM6, RNF145, ITGB5, PLAU, DVL1, IL11, TMEM158, ETV4, PPP1R15A, KRT34, CSNK1E, ALPL, PLEC, PXDN, TMEM147, OSBP2, EIF4EBP1, MAPKAPK3, NLRP3, MMP3,
FOSL1, CLTB, ERCC1, MYDGF, MYCT1, SPNS1, ITM2C, SEMA7A, GLRX, MAFF, TSPO, SH2D5, RPS19BP1, RELT, ARPC1B, PPP1R18, DCDC2C, ITPA, ISG20, FRMD6, PHLDA2, PPY, SELENOM, RELB, PPIF,
GCNA, TRAF1, IL33R, CXCL3, TNFRSF12A, DEFB103B, KLHL21, ARHGAP22, PIEZO1, CAPN2, KIFC3, GRAMD1B, SEC61A1, ROBO4, LAMC2, CANT1, IL32, KCNMA1, HLA-A, BCAP31, CCL3L1, AMPD2, DUS1L, LAMTOR1, QSOX1,
ANTXR2, TIMM13, PIM3, NEDD4L, G0S2, ADRM1, PSMG3, MGAT5, SLC3A2, MGLL, MT1H, RFTN1, TPD52L2, WWC1, CMTM3, MFSD2B, TAGLN, YRDC, MRPS2, ETNK2, MCRIP1, CASP4, SLAMF9, PPP1R14B, RPS2,
COTL1, EEF1AKMT4, RRP9, GIT1, UBE2S, LTBR, RACK1, FAU, SAMD4B, SIGLEC15, SPINK1, IMP4, ERRFI1, GDPD5, MDH2, MFSD12, C1orf56, CD63, PSMB3, GLIPR1, SLC25A19, EIF1, RPL8, CEBPB, OAF,
MAP7D1, NR4A3, ITGA2, KRT17, CSNK2B, SLC39A13, TMED3, VGF, ITGA5, CLMB, TOMM34, UBTD1, ZNF598, ABHD2, MAPKAPK2, GSTP1, STX1A, NOP10, SOD2, GPR176, CORO2B, CLSTN1, RHBDF2, GPR3, ITPRIP,
ZNF593, EIF6, YIF1A, IRAK2, NRIP3, KCNH8, RHOF, ASB1, CDC42EP1, SAA2, SLC6A8, SERPINA1, ATG101, SLC25A39, PRELID1, SERF2, ZYX, KCNG1, HLA-B, TMEM205, WDR45, TSPAN5, EXTL3, HLA-E, PPM1F,
DGKI, SPRR2D, ALG3, LAMB3, TRIB3, KRT15, MT1X, TRPM2, ZNHIT1, SLC66A2, RPLP2, CSRNP1, HSPA8, BIK, SMOX, PHC2, SPOCD1, EFHD2, GFPT2, GUK1, SMTN, CCNB1, RNASE1, MCL1, SLC7A5,
ARPC4-TTLL3, SLC27A4, SFTPA2, DRC4, IER2, ANKRD13D, MAP1LC3B, LAMA1, NME1, ESRRA, DDX41, GNG11, CD40, SLC25A22, RAC2, FMNL1, TMEM171, MGAT4B, CORO1C, MMP1, PLEKHB2, ARID5A, EIF3G, INSL4, KLF16,
COL22A1, SCAMP3, SLC1A5, NCLN, PUF60, NRBP1, LDHA, B4GALT3, FXYD5, NFKBIE, TOX4, XDH, NSMF, SH3GL1, HPCAL1, SYTL3, ID3, REEP5, CHPF, LETM2, ETV5, DGKD, SLC35C1, PSMB7, SERTAD1,
AREG, TMEM132A, LPXN, KRT18, TPST1, AXIN1, SYNGR2, PEA15, ST6GALNAC4, RAPGEF3, LRRC8A, CCL4, CBX6, HDAC5, NUDC, LAMTOR5, TMOD1, PES1, SLC66A1, LEPROTL1, PTTG1, B3GNT5, AVPI1, GLTP, STARD3,
PPP6R1, LRRFIP1, FAM241A, FGF5, BOP1, CAPN15, SLC43A3, GOLT1A, CYSTM1, NFKB2, LRP10, MRPS34, MDGA1, MAST4, EXT1, TMEM208, CYLD, TNFAIP1, AGPAT1, CFLAR, TEX261, FARSA, DCTD, DUSP12, ABTB1,
B4GALT2, SNU13, DPM2, SERINC3, TOM1, ARHGDIA, POLR2C, SLC25A37, TAPBP, GPAT3, MYEOV, RPL29, MOK, HYOU1, CDK2AP2, EIF3K, GALE, ARF4, PLEKHM2, ENTPD6, SAMD4A, ITPRIPL2, KRTAP2-3, CCL4L2, CORO7-PAM16,
NR4A1, SHC1, SLC20A1, LRRC59, BEX2, RAP1GAP2, MFGE8, SLC75A1, EIF3C, DUSP7, GADD45GIP1, AGTRAP, COMMD7, COL13A1, WHRN, PYCR1, FMNL3, TPM2, TRMT61A, PDE4DIP, C8orf33, VASP, PI4KB, EMC3, SERPINB8,
ATF4, PI3, EMILIN2, MOGAT1, COMMD5, RUVBL2, B3GAT3, NOP53, MICALL1, SEPTIN9, TMEM154, ATAD3B, EPHA2, PI4K2A, GPSM1, DUSP5, SAR1A, TAC4, TMBIM1, GRN, ATP5F1B, BIRC3, TMX2, UBB, IL6R,
SH3BP5L, TPRG1L, SURF4, TFE3, SUPT5H, ZDHHC5, SBNO2, EIF3B, PCNX3, FLNC, HDAC9, INF2, ZC3H12A, USP36, NFKBIB, CTDP1, LY6E, ARHGAP1, RUSC2, NPM3, TM4SF19, MLXIP, SIRPA, CXCL1, RTN4,
AOX1, STX3, PLEKHM1, EGFL7, CD274, SHKBP1, JSRP1, WDR1, PLK3, IL4I1, AEN, SNRPB, COPRS, INPP1, DNMBP, UBA52, IL6, LRFN4, EVA1A, ALOXE3, RCAN1, PLOD3, VEGFC, LY6K, ABL2,
SSR2, KATNB1, IMPDH1, GATAD2A, CD81, MAP2K1, CUTA, CYB5R3, NOP16, URM1, MAD1L1, TXNL4B, CAMK2N1, CCDC86, EXOSC4, ATP5MC1, AGO2, MLC1, DHX37, RPS15, WNK4, PSMC4, CLPP, KRTAP19-5, ZER1,
MRPL15, EMP3, TAX1BP3, RND3, ATP2B1, SLC5A6, IFRD2, NFASC, BNIP1, SLCO4A1, MRTO4, RNF26, ACTN4, TBKBP1, EIF5AL1, RNF7, FGF1, SELENOS, PCID2, PTPRN, CD82, ATP6V0E1, SLC12A9, ANOS1, DNPEP,
CSF2, NOC2L, RNF181, SLC39A14, TMSB10, RNF185, GABARAPL1, MTMR14, JMJD6, TPRA1, HIVEP2, SUN3, RPS6KA4, HMOX2, HMOX1, GDI1, SSR4, TOLLIP, CD151, OPTN, SOX17, DDIT3, GRWD1, AK1, TOR4A,
MROH6, ATP13A2, VOPP1, SRPRB, PSMB2, TACC1, RFNG, MON1A, TEX264, PLIN3, BIRC5, DUSP3, CDC34, SLC7A8, TRAF4, PITPNC1, RNASE7, TRIM8, KDM7A, DPF3, ZDHHC9, PTPRH, P4HB, GRK6, FAM177B,
PTRH1, GRINA, SYNJ2

Decreased expression (538):
TUBB, TPM1, CLPTM1L, TMSB4X, DHRS2, TUBB4B, CRYAB, MAGED1, PCLAF, PCLO, TUBA1B, TUBA3C, SERPINE1, KRT80, CPA4, TYMS, TUBB2B, CCDC85B, HSPB1, GPX1, ANXA10, PDLIM1, STMN1, CAV1, SERPINH1,
CXCL14, EDN2, TMEM37, BMP4, TUBA1A, PPDPF, ID1, LOXL4, GINS2, DUT, UCP2, HAPLN1, MDK, COL1A1, FDXR, S100A10, ALOX5, MCM6, PMEPA1, CREB3L1, SELENOW, CALM2, RRM2, FHL2, HNRNPD,
CYB5A, MCM3, HRCT1, GADD45B, TOP2A, NDUFAF8, KRT81, TP53I3, PTMA, TRIR, PLCXD1, CARHSP1, F2R, LMCD1, KRT8, MN1, CXXC5, HCFC1R1, FOXS1, CRIP2, NAA38, NXN, GSTM4, ACKR3, ANXA8L1,
GNAS, LAMA5, SOX4, KRT10, EEF1A1, AKR7A2, RAB7B, COL16A1, RHOBTB3, IDH1, TRIM16, GAMT, MAB21L4, SPARC, C1orf198, TFDP1, NECTIN4, GSN, ALDH3B1, FLOT1, TUBA1C, CENPM, CNPY4, TPT1, TNNT2,
HSPA1A, SMAD6, E2F1, FXYD6-FXYD2, PAFAH1B3, MMP24, AKIP1, RBFOX2, CDK4, AP1M2, PHPT1, PDXK, NOTCH3, REXO2, DUSP28, ZKSCAN2, SAC3D1, KRT75, TCP11L1, WNT11, TK1, MTHFD2, FSCN1, ERG28, TUBB2A,
ASS1, ZNF467, SNRPN, CIRBP, BCL7C, HSD17B4, KREMEN2, RAB11FIP4, BTG2, SDC1, ARL6IP1, SYTL1, LFNG, C19orf33, ZNF404, NDN, PLAC8, SUMO2, DDB2, ADGRG1, PLK2, ARHGEF40, CMBL, ROGDI, APLP1,
CLIC3, DTYMK, TNNI3, ILDR2, GLS2, SDR39U1, LRIG1, CDC42EP3, SNAPC1, TXNRD2, L1CAM, FOLR2, RIPOR2, RPL12, LAMTOR4, RNF187, JUND, RPS28, LOC102724023, PARD6G, ANAPC11, SSBP2, PRAME, SELENOH, LAGE3,
TMSB15B, FES, C1QTNF2, SSC4D, SVBP, TMEM200C, FSTL1, MSH6, ALDH7A1, BEST1, CCDC80, VMP1, NONO, NREP, APOBEC3B, LYPD6, PDLIM2, BMPR2, HMGB2, IMPA2, ANP32B, RIMS3, MPC2, TNNT1, NEURL1B,
CHAMP1, TUBG1, RPS27L, LOXL1, SEMA3B, KCNJ3, SPATA33, RAB11FIP1, RUNX2, INKA2, MAGED2, HNRNPA2B1, PIDD1, TUBB6, MARCKSL1, AMIGO2, KCNMB4, MINDY4, MFAP2, BEX3, ARL3, C11orf71, JPT1, SCD, CLU,
TRIM6-TRIM34, LZTS1, DSN1, CDKN1C, PRAG1, LCK, DDIT4, KIF20B, CRABP2, TEF, RPS14, TGM1, TUBA4A, HMGN3, FADS2, TARDBP, EEF1A2, TPGS2, SH3BP4, RPS18, BIRC7, C1QTNF12, RBM3, PCNA, NANOS1,
NFIB, CDKN2C, ZNF580, RNF103-CHMP3, COX20, ECH1, THY1, SEPTIN11, DEPP1, NT5C, MAGEF1, CCN2, WNT6, POLR1A, IGFBP5, TP53I11, TRIM5, CSDE1, E2F2, HNRNPR, UBE2C, MYL6, MCM5, NIPSNAP1, SMIM29,
PKP2, CDC6, GPC4, MEA1, CNFN, CSDC2, MCM7, IFI30, HDLBP, MAP1B, YPEL1, FBXO2, FAM111A, MAGED4B, LONP1, MTA3, NCOR1, LRRN1, GLI2, FOXO6, HTR1D, SKA2, MXD3, PIK3R3, NME4,
B4GAT1, ZNF260, TMEM106C, TIMP3, HOXC6, KNOP1, GXYLT2, PFN2, FGD1, BBC3, MTHFD1, SLC25A15, MYH10, WWC3, PFDN1, HNRNPDL, S100A2, TUFT1, HAUS4, FKBP1B, NEFL, NMT2, TOR3A, EPHB3, MUSK,
RAB26, TMEM14A, SPACA6, ST13, SNX5, MMD, LCTL, ASIC1, RRM2B, PAPSS1, HINT2, COMMD6, MUC3B, COX8A, FTH1, UNG, TSEN15, TSPAN31, PRDX3, KHDRBS1, HNRNPM, FOXF2, YBX1, RBL1, ELAVL1,
C19orf81, TUBB4A, INPP5D, PIKFYVE, WNT5A, RMDN1, AJUBA, ACAA2, TNS1, SMAD7, PGM1, NPPB, CPE, TTYH1, SPIN3, ARRDC3, RPL23A, UBE2E3, NME3, NADK2, SHOC1, GKN1, CA12, XPC, TGFBI,
PGRMC1, QPRT, SLBP, UBC, CROT, SLC22A17, AMPH, COX18, METAP1, GLIPR2, MYORG, POLA2, KPNA2, KANK2, IGFBPL1, CPNE3, WBP1, WDR76, TMEM255A, PPP1CC, SDC2, LIMS2, HNRNPC, HMG20A, CSTF2T,
CENPH, HERC1, IDH2, SCX, RPRD1B, SH3D19, ABI2, SALL2, ENAH, TMPRSS3, ACSL3, RPL17-C18orf32, MLLT11, FLOT2, STAU1, AMZ2, PCYOX1, SMARCAD1, GAS6, GLIS2, ZNF572, CYFIP2, SLC25A1, LDLRAD4, SUGCT,
HSPB2, NBEAL1, SOCS1, RPS26, MAF, NPPC, EFHC1, MORF4L1, MANBA, CRLF1, PNMA1, RBM23, ACTG1, PTP4A3, ASAH1, FRMD5, FZD4, RING1, MYLK, SERINC1, SIAH1, RPS12, TP73, HPS4, ENHO,
NHSL2, A1BG, TOP2B, AK5, CBX2, HSD17B8, SRSF3, RCAN2, NDUFB10, PXMP2, ZNF283, ZCRB1, TMA7, CD70, KCNH2, CCDC24, HDDC2, HNRNPA1, CTSH, SLC44A2, ATP5F1E, FKBP9, RTL8A, RHOA, TEAD2,
EPHB6, DNAJC9, CALM1, CADM3, LACTB, GP6, CASP6, GLO1, PPP4R3B, HNRNPF, MRFAP1, ARF5, MBLAC1, ZNF528, MGMT, LSM14B, NAXE, SLC66A3, SIVA1, CENPS-CORT, PPM1D, NMRK1, GSTZ1, DAAM2, DHX9,
TPD52, KIF5B, HSDL2, DPYSL3, APLP2, CCDC74A, MMS22L, NPC2, FOXN3, TMEM45A, TMSB15C, RTF1, TNIK, PER3, PSPH, KIF11, SAMD14, FANCF, TCFL5, PEX39, PALLD, CADM4, GALNT10, SEM1, GGTLC2,
AXIN2, CISD3, TSC22D3, BCL11B, RBM5, POLE2, GUCY1A2, AHNAK2, SMYD2, VXN, DDTL, C1orf53, RDX
